Organism: Homo sapiens
Source: Enrichr library L1000 Kinase and GPCR Perturbations
Set type: genes differentially expressed after knockdown, knockout, mutation or overexpression of the named gene
Resource: https://clue.io/

Up-regulated or higher (300):
ABO, AFG2B, AHNAK, AIRE, AK4, ALLC, ALOX12B, ANKRD10, ANO1, ANP32E, AP1S2, AQP6, ARHGAP11A, ARHGAP26, ARL4C, ARL4D, ARPC5, ARSD, ASAP1, ASNSD1, ATP8B3, ATP9B, ATRX, AVP, B3GALNT1,
BRCA1, BRDT, BRF1, C19orf73, CALR, CAND1, CARMIL1, CASP8AP2, CATSPERG, CBFB, CCDC70, CCL23, CCNK, CCNT2, CCT6A, CDH22, CDIP1, CDK5RAP1, CENPA, CFAP46, CIZ1, CLN6, CPA1, CRACDL, CRYZ,
CSPG5, CSTA, CUX2, CUZD1, CWC25, DARS1, DDX28, DDX3X, DDX50, DGKE, DHX16, DIMT1, DNAH17, DNAJA4, DNAJB2, DNAJC15, DNPH1, DUX4L8, DYRK3, EDC3, EEF1AKMT2, EPM2AIP1, EPYC, ESPN, ETAA1,
ETV6, FAM182B, FAM204A, FAM222B, FAM53C, FDXR, FEM1C, FOXJ3, FOXL1, FUT2, FZD8, GADD45GIP1, GALR2, GAS1, GATB, GDPD2, GINS2, GJA9, GMEB2, GNAI2, GNB1L, GOLGA5, GOLPH3L, GPBP1L1, GPR135,
GPR25, GRIK5, GTF2F1, H2BC11, HAL, HES2, HGH1, HNRNPD, HOMER1, HS3ST3B1, HSD17B8, HSP90AA1, IBTK, IDS, IER5, IGFBP3, INHA, INPP5B, INSL6, IRGC, IRS4, ISL1, ITGB8, KCNJ12, KHDC4,
KIAA0087, KIAA0232, KIAA0586, KIT, KLF10, KLHL35, KMT2D, L3MBTL1, LAGE3, LARP7, LAS1L, LCMT2, LHX5, LINS1, LMO7, LMTK2, LOC100499177, LOC440792, LORICRIN, LPAR4, LPL, LYRM2, MAGEL2, MAPK13, MAPKAPK5-AS1,
MBD4, MC5R, MCF2, MDH1, MEP1B, MFAP1, MINAR1, MLL4, MORC1, MRPS10, MTHFR, MTREX, MTUS2, MVK, NBAS, NBR2, NCLN, NCS1, NDST1, NDUFV2, NEU2, NKRF, NKTR, NKX2-2, NLE1,
NME7, NOP14-AS1, NPR1, NR0B1, NRBF2, NTNG1, NUCLEOLIN, OAZ2, OBI1, OPA1, OSBPL7, OXSM, PAICS, PARVB, PATZ1, PCDHA10, PCDHB13, PCNX4, PDCD2, PDE9A, PEF1, PEX16, PGCKA1, PHACTR1, PHEX,
PHF24, PHLDA3, PIK3R3, PLAAT1, POLE2, POLG, POU6F2, PPAN, PPARD, PPP4R3B, PRAMEF12, PRKAA2, PRR34, PSG1, PSMB2, PSPN, PTBP1, PTEN, QTRT1, RAB3A, RAB3GAP1, RAB40B, RALYL, RASSF1, RDX,
RGS12, RNF111, RNF126, RNPS1, RP2, RPE65, RPP30, RRP12, RUFY3, S1PR2, SAA3P, SCYL3, SEC61A1, SETD3, SFRP5, SH3BP2, SHH, SIL1, SKA1, SLC18A3, SLC25A3, SLC44A1, SLC45A2, SLC6A11, SMCHD1,
SNAI2, SNX17, SNX19, SOX1, SPAG11B, SPATA1, SPTLC2, SSX5, STAP2, STEAP4, STK4, STRN4, SYNGR3, TAF7L, TBC1D9, TFG, TLL2, TMED7, TMF1, TMX1, TNFRSF13B, TNPO2, TNXB, TOX3, TPRA1,
TRIM24, TRMO, TSKU, TSSK1B, TTLL5, TTPAL, TUBGCP2, TXNRD3, UBE2C, USP13, UTY, VAV3, VIPAS39, VPS53, WDR25, WTAP, YIPF5, ZCCHC4, ZFY, ZMAT5, ZNF45, ZNF528, ZNF747, ZNF839, ZXDC

Down-regulated or lower (300):
AAK1 ACADVL ACOT13 ACP2 ACP5 ACSM1 ADAM19 ADAM20 ADAMTS6 ADARB1 ADCYAP1R1 AGFG1 AKAP7 AKR1C3 ALAS1 ALG12 ARHGAP35 ARSB ASIC1 ASIC2 ASIC4 ASMT ATAD3A B3GAT1 BCAS4
BCL9 BMP4 BMP6 BMP8B BTRC C14orf132 C14orf93 C2CD3 C5AR2 C6orf47 CA10 CACNG1 CALCR CARS1 CASS4 CATSPERB CCDC28B CD1A CD2BP2 CD40 CD58 CDK11A CDK13 CDKN2A-AS1 CEP41
CFAP410 CHRD CHRNA10 CHRNB3 CLSTN3 CMAHP CNGA1 CNNM3 COG4 CPLANE1 CPN1 CRH CROCC CRYGA CSK CST8 CTAGE11P CTF1 CTPS2 CYLC1 CYP4A22 DAB2 DAPK2 DDR1-DT DGCR5
DGKI DKC1 DKFZP547G183 DLEC1 DLEU1 DNAH2 DOHH DOLPP1 DRD1 EDA ELAVL3 ERC2-IT1 F2RL3 FAM106A FAM66D FASLG FCN2 FLJ21369 FMO6P FNDC8 FOLR2 FOXE3 FOXP3 GABRG2 GABRG3
GADD45A GCAT GCGR GLP1R GNAT1 GNPDA1 GOLGA8G GPR45 GPR63 GPX5 GRIN2B GRM5 HAB1 HAUS5 HBD HELLS HERC3 HESX1 HGC6.3 HIF3A HLA-A HNF1A HOXB3 HRH4 HTR1D
HTR6 IFNA10 IFNG IGF1R IGLV6-57 IL17A IMPG2 INTS3 IQCC IQSEC2 ISCA1 ITGB5 ITSN2 JCAD KANK1 KCNA6 KCNMA1 KCNMB2 KCNQ1DN KCTD3 KDM4C KEAP1 KIAA0319 KIR3DL3 KLHL29
LAX1 LGALS13 LIM2 LINC00312 LINC01565 LMCD1 LOC100507164 LOC284244 LOC729164 LRCH1 LRRC14 MAN1A2 MARCHF1 MASP1 MC1R MCM3 MDM2 MED20 MMP24 MMP25 MMP7 MRM3 MSH4 MTAP MTFR1
MUL1 MUTYH MYO1D NAP1L4 NAT8 NF1 NHLH1 NMRK2 NOX5 NPPA NRF1 NSD3 NUDT13 NUDT7 NUP160 OR1E1 OR1F2P OR51E2 OSBPL10 OTOF PACS2 PACSIN3 PCDHA9 PEA15 PEG10
PER1 PHAF1 PHF8 PIKFYVE PKD1L1-AS1 PLEKHM2 PLEKHO2 POLR3E PPIC PRKG2 PRKRIP1 PRR14 PRR16 PRSS53 PSMD11 PTGDR PVRIG PVT1 PYGO1 RABEP2 RANBP3 RFX3 RIT2 RNLS RPL39
RPS2P45 RPS6 RRN3P1 SCAND2P SCGB2A1 SCN1B SEMA4G SH3TC2 SLC14A2 SLC17A2 SLC18A1 SLC19A2 SLC22A17 SLC38A1 SLC5A3 SLC67A1 SLC7A10 SLC9A2 SMPD3 SNAPC2 SNRNP70 SOCS1 SORBS2 SORCS3 SOS1
SP2 SPIN2A SPTBN4 SPTBN5 STAMBPL1 STAU2 STX4 SYN3 TAF6L TAS2R8 TAS2R9 TBC1D30 TBKBP1 TBX1 TBX5 TBX6 TBXAS1 TENT4A THRA THSD4 TLR3 TMC7 TMEM127 TPPP TRIM46
TSC2 TSPAN4 TSPY1 TSSC4 UBAP2L USH2A VSIG10 WRNIP1 WWP2 XCL1 XRCC1 YY2 ZIC3 ZIC4 ZNF154 ZNF212 ZNF221 ZNF335 ZNF33B ZNF43 ZNF460 ZNF500 ZNF675 ZNF76 ZNF8

Gene set: GPR83 knockdown 96h HA1E
